Organism: Homo sapiens
Source: Harmonizome dataset LINCS L1000 CMAP Signatures of Differentially Expressed Genes for Small Molecules
Set type: small molecule perturbation
Association: gene-small molecule associations by differential expression of gene following small molecule perturbation
Measurement: gene expression by L1000 assay

Increased expression (102):
- EFNB2 (ephrin B2)
- ABCC4 (ATP binding cassette subfamily C member 4 (PEL blood group))
- KRT19 (keratin 19)
- HBEGF (heparin binding EGF like growth factor)
- CHAC1 (ChaC glutathione specific gamma-glutamylcyclotransferase 1)
- DDIT4 (DNA damage inducible transcript 4)
- TSC22D3 (TSC22 domain family member 3)
- TBX3 (T-box transcription factor 3)
- G0S2 (G0/G1 switch 2)
- AKR1C2 (aldo-keto reductase family 1 member C2)
- KRT5 (keratin 5)
- MMP7 (matrix metallopeptidase 7)
- GULP1 (GULP PTB domain containing engulfment adaptor 1)
- 1060P11.3
- S100A2 (S100 calcium binding protein A2)
- CD9 (CD9 molecule)
- CXCL2 (C-X-C motif chemokine ligand 2)
- TMSB15A (thymosin beta 15A)
- SGK1 (serum/glucocorticoid regulated kinase 1)
- GADD45A (growth arrest and DNA damage inducible alpha)
- HSPA6 (heat shock protein family A (Hsp70) member 6)
- CPM (carboxypeptidase M)
- ID4 (inhibitor of DNA binding 4)
- SIK1 (salt inducible kinase 1)
- HERPUD1 (homocysteine inducible ER protein with ubiquitin like domain 1)
- MIR22HG (MIR22 host gene)
- ATF3 (activating transcription factor 3)
- IFI27 (interferon alpha inducible protein 27)
- IGF2BP3 (insulin like growth factor 2 mRNA binding protein 3)
- PKIA (cAMP-dependent protein kinase inhibitor alpha)
- NIBAN1 (niban apoptosis regulator 1)
- SQSTM1 (sequestosome 1)
- MMP1 (matrix metallopeptidase 1)
- SFN (stratifin)
- ACKR3 (atypical chemokine receptor 3)
- DSP (desmoplakin)
- FBXL12 (F-box and leucine rich repeat protein 12)
- FHL1 (four and a half LIM domains 1)
- RLF (RLF zinc finger)
- CBR3 (carbonyl reductase 3)
- IRF6 (interferon regulatory factor 6)
- AKAP12 (A-kinase anchoring protein 12)
- HMOX1 (heme oxygenase 1)
- PTGS2 (prostaglandin-endoperoxide synthase 2)
- NKX3-1 (NK3 homeobox 1)
- KLF2 (KLF transcription factor 2)
- LYZ (lysozyme)
- ANKRD10 (ankyrin repeat domain 10)
- NPC1 (NPC intracellular cholesterol transporter 1)
- ZNF586 (zinc finger protein 586)
- SCGB1D2 (secretoglobin family 1D member 2)
- KRT13 (keratin 13)
- CYTH1 (cytohesin 1)
- AQP1 (aquaporin 1 (Colton blood group))
- TRIM29 (tripartite motif containing 29)
- FOSL1 (FOS like 1, AP-1 transcription factor subunit)
- AKR1C1 (aldo-keto reductase family 1 member C1)
- MPPED2 (metallophosphoesterase domain containing 2)
- IER3 (immediate early response 3)
- MMP9 (matrix metallopeptidase 9)
- UPP1 (uridine phosphorylase 1)
- CHI3L1 (chitinase 3 like 1)
- IFNGR1 (interferon gamma receptor 1)
- DST (dystonin)
- FCGR2B (Fc gamma receptor IIb)
- PMAIP1 (phorbol-12-myristate-13-acetate-induced protein 1)
- NPL (N-acetylneuraminate pyruvate lyase)
- NET1 (neuroepithelial cell transforming 1)
- CSRP1 (cysteine and glycine rich protein 1)
- GPR183 (G protein-coupled receptor 183)
- CLU (clusterin)
- ACSL3 (acyl-CoA synthetase long chain family member 3)
- DUSP2 (dual specificity phosphatase 2)
- GLA (galactosidase alpha)
- MARS1 (methionyl-tRNA synthetase 1)
- TNFAIP3 (TNF alpha induced protein 3)
- ODC1 (ornithine decarboxylase 1)
- IFRD1 (interferon related developmental regulator 1)
- PTN (pleiotrophin)
- HSPH1 (heat shock protein family H (Hsp110) member 1)
- EMP1 (epithelial membrane protein 1)
- SFRP4 (secreted frizzled related protein 4)
- BAG3 (BAG cochaperone 3)
- ISG20 (interferon stimulated exonuclease gene 20)
- DNAJB1 (DnaJ heat shock protein family (Hsp40) member B1)
- CSTA (cystatin A)
- DKK1 (dickkopf Wnt signaling pathway inhibitor 1)
- EIF5A (eukaryotic translation initiation factor 5A)
- FBXO11 (F-box protein 11)
- CSRP2 (cysteine and glycine rich protein 2)
- KRT15 (keratin 15)
- LTF (lactotransferrin)
- ITGA6 (integrin subunit alpha 6)
- NTRK2 (neurotrophic receptor tyrosine kinase 2)
- SLC7A11 (solute carrier family 7 member 11)
- ASNS (asparagine synthetase (glutamine-hydrolyzing))
- DUSP5 (dual specificity phosphatase 5)
- CYP1B1 (cytochrome P450 family 1 subfamily B member 1)
- KRT6B (keratin 6B)
- INHBA (inhibin subunit beta A)
- IL1RN (interleukin 1 receptor antagonist)
- KLF4 (KLF transcription factor 4)

Decreased expression (35):
PLAAT4, CLCA1, EPN2, SLC3A1, B3GNT1, NRN1, MARCKS, DAPK1, CAMK2N1, HADHA, SETBP1, SCNN1A, PXMP2, TIMM9, ENOPH1, RNF167, CST6, SEPTIN8, PRKCZ, PLK1, PTDSS1, CXCL14, PAEP, PROM1, ARHGDIB,
CTSC, TMEM97, ARHGAP29, CCNA2, ERBB2, PTGER3, LMO3, KRT20, S100A7, LOC100505650

Gene set: BRD-K88510285_B675700.cdx_SNUC4_6.0_h_0.04_um
